Organism: Homo sapiens
Source: Harmonizome dataset LINCS L1000 CMAP Signatures of Differentially Expressed Genes for Small Molecules
Set type: small molecule perturbation
Association: gene-small molecule associations by differential expression of gene following small molecule perturbation
Measurement: gene expression by L1000 assay

Increased expression (37):
H2BC5, 1060P11.3, SIDT2, GRN, ST3GAL5, CFD, TMT1A, NR2F2, PAPSS2, CSGALNACT1, CDKN1C, TSC22D3, NUPR1, CBLB, HOXC6, BID, PIK3R1, MYLK, CCNG2, CARHSP1, FGFR4, TXNIP, FOLR1, RARRES1, RHOBTB3,
DAPK1, GAS1, TGFBR3, TGM2, TFPI, CXCL12, NOTCH2NLA, H2BC8, FOXN3, REEP1, TNFSF10, JUN

Decreased expression (34):
CCND1, CD24, CD52, CD69, CEACAM6, CTSZ, CXADR, CXCL14, ENC1, EREG, F3, FOSL1, HBEGF, IL1A, IL1B, KRT23, KRT6B, LAPTM4B, MAFF, MAGEA3, MAP7, NDUFAF4, S100A2, SCG5, SCGB2A1,
SDC4, SERPINA1, SERPINB2, SFN, SPRY2, SPRY4, SYNCRIP, VDAC1, VEGFA

Set: BRD-K02708799_GSK-1059615_MCF10A_3_h_1.11_um
